# Increased drug resistance in MOLM-13, Venetoclax 1.0 μmol/L

Organism: Homo sapiens
Source: BioGRID ORCS
Library: Human Improved Genome-wide Knockout CRISPR Library (CRISPRn, knockout, Cas9)
Format: Pool, positive selection
Genes scored: 18007
Analysis: MaGeCK
Hit criterion: Score.2 (p-Value) < 0.05
Study: Nechiporuk T (2019), PMID 31048320

KO of the hit genes confers resistance to venetoclax

Hits (877):
BMP10, HAUS3, USP1, TP53, OSBPL2, IRF2BP2, GLMN, ITGB5, RAB2A, COPB2, MIDN, TSPAN4, DYNC2H1, CYP2C9, POLR3K, RFT1, MTERF3, NFIA, VILL, CHMP1A, GATM, CCR5, FAM162A, C4A, FETUB,
CCND3, USP49, TNFRSF18, LRRIQ1, NHLRC3, PRPH, MAP1S, BBS2, PTPN2, DNM2, ZNF343, AIP, MGST1, IL1A, ZNF471, RPS21, GTF2E2, FGF20, GABPB2, LMO1, SDHD, DPM1, SLC67A2, TRPT1, RNPS1,
PRSS35, SGSM3, STK38L, TECTA, MARK2, ELOVL5, CDC37, RBM48, FLT1, TMEM258, RHOT1, VAMP5, COPE, EPHA8, DCTN6, TAOK1, CHAF1A, CDV3, AMZ1, KLK14, MAPK7, HYPK, GGPS1, KCNRG, YPEL5,
ADIPOR1, TNFAIP6, GARRE1, RPL19, GGCX, MAD2L2, MANSC4, KDM8, UQCRH, HKDC1, PDCD11, MYH4, DNASE1L2, C9orf163, IST1, PCMT1, DCLK3, SPATA22, RAD51, ZNF559, FGF13, SSX5, PTPN11, PSMC6, LYZ,
ADAM21, TAC4, KCNH4, IER3, GFPT1, ZNF250, ADGRE2, SLC25A11, CHD7, CCR4, MCM7, P3H1, ASB15, LIN28A, TMPRSS9, TIRAP, IFI30, TACC2, CNIH3, ACIN1, GOLGA2, HNRNPA2B1, BMPR2, PIAS4, PI4K2A,
KLHL10, CATSPERQ, CADPS, ZNF282, DIAPH2, NPAS4, NLRP9, TRAPPC2L, NTN1, MORC1, CRCP, TMEM17, CADPS2, KSR2, FDXACB1, DOC2A, HNRNPLL, TNFRSF13B, VIPR2, S1PR3, FADS2, KCNJ13, GABRA3, CDC73, SPINK1,
OPN4, SRMS, BAX, BCAT1, ATP6V1G1, RPS23, EID2B, EFS, ZSWIM3, RIT2, C1orf146, PLOD3, PPP2R3B, FYN, ZMIZ2, MON1A, ACAA1, KLK12, ANGPT4, BSPRY, RBL2, HES1, DUSP8, VPS37C, DDX43,
KRT79, C19orf44, CCL7, LRRC15, NUP58, DEFB103A, TUT7, PDCD5, PXDC1, VEZT, ZNF701, DMRT2, FDCSP, ZNF792, ADO, ATG4A, EGFR, GJB6, ACADM, ZNF700, CDH22, RPP40, TPRG1L, ILK, KANK4,
IQCF5, ANAPC11, HMCN1, MIEF2, RDM1, SYT1, C4orf36, STX19, RPS3, MS4A7, COL17A1, BUD31, COA6, HNRNPM, REG1B, POLA2, TDP1, NANOS1, ALDOA, PDE4DIP, NEK4, SUPV3L1, AP4S1, SLC44A4, HSPA5,
ARFGAP2, LRGUK, CIMIP7, RAE1, PDP2, RARB, ASCC1, CTCF, AMPH, TUBA3C, TUFT1, ZBED2, CSF2, GTPBP4, FBXO3, PAFAH1B1, NCALD, JMJD7-PLA2G4B, APOH, GIPR, UBE2Q1, DEFB129, UTS2B, RAG1, CCDC159,
BRD2, TBATA, UVSSA, MYO1C, FAM8A1, PCSK2, PIERCE2, POP1, PHB2, KCNJ12, ST3GAL6, ZNF492, FGFR2, MOGAT3, NAA11, CLEC1B, PCM1, BFSP2, POLDIP3, NEGR1, NDUFAF1, DHDDS, HOMER3, PLCH2, ZNF804A,
MRPS11, NYNRIN, RBBP8, GPBP1, ZNF778, GPR15LG, NCKAP5, UBR5, KRT10, MOGAT2, LANCL1, ACTA1, MAD2L1, PEX10, SSH2, CCNK, KRTAP9-1, FIRRM, DNASE2B, NAA16, TRIM39, POF1B, SLC38A8, OVOL2, CCDC88A,
CREG2, ELP3, CALHM4, CCDC85B, ZNF692, COA7, TRABD, PCDHB15, TMX3, AGAP7P, DGKH, GLS, CHRM2, ZMYM3, PDLIM7, USP11, LINC02897, PDIA5, TRABD2A, SMARCA2, ADAM32, MANF, GAS2L1, ZBTB35, ISLR,
BPIFA2, GPR45, POLE4, SLC60A2, LAMC3, FMNL3, BET1, PDGFA, RSPO3, TMEM176B, ASNS, INTS2, CCNJL, TM7SF3, CEBPG, CD79A, SUPT16H, MED1, GBX1, GDF11, SFXN4, ZNF33B, EHD2, TARBP1, ANKLE1,
GSTCD, TDP2, FTCD, TTC19, NMNAT1, DNAJC30, TRMT112, BTN3A3, ZDHHC4, BEX3, PLAAT1, AAMDC, KDM5C, ENOX2, SEMA6A, KBTBD2, NFATC3, SMPDL3A, SFTPC, TNFRSF13C, SLC14A1, ZFAND1, SEPTIN3, RINL, TOMM7,
SF3A3, ZNF704, MED13, MRPL15, B4GALNT3, NUP188, ZNF800, MAT2A, HIKESHI, DPF3, ZNF70, CFAP70, UBAP1, KLK10, TRIM2, KCNH8, SBF2, KAT7, BAG1, KCNMB3, ARB2A, AGR3, FBXL3, CLEC7A, PSIP1,
IRAK2, TPPP2, IPPK, NMUR2, ADH1A, BCL2L11, TOP3A, MRAP, MIPEP, YIF1A, GNGT2, GRIA4, GABRP, DNAAF8, CKLF-CMTM1, SEPSECS, PPP1R16B, GPR68, NUGGC, ITGA3, FBXO24, ZNF579, PRELID3A, TRAPPC5, PCDHGB3,
FSIP2, SRD5A3, C5orf15, FGF7, LINC02914, HSPA6, STARD4, BTRC, SH2D1A, PNMA8B, TMEM80, ZBED1, CCDC191, ZSCAN2, ARHGAP4, RPP25, TMEM45B, CENPF, YTHDF1, KRTAP25-1, OAT, RIC1, SPINDOC, SPHKAP, KDM5A,
SHBG, PPP2CB, MED6, SLC25A6, URGCP-MRPS24, SMCO2, EPB41L2, TCTN1, COLEC12, KIRREL1, VWDE, MCCC1, ZFAND4, KRT17, NDUFB8, RBM12B, C11orf87, SLC39A12, ANKS1A, RIT1, PUSL1, TM9SF3, PCDHGB6, LRRTM4, FGF1,
PTPRC, LIPN, SRRM5, TIGD7, ST14, PACS2, C10orf67, HACL1, SPRTN, DUOX2, KHK, LRRC1, LTB4R2, MEAK7, CLIC4, H2AP, RPIA, PCNX3, AURKB, CGRRF1, ACVR1, HLA-DQA2, NOB1, TICRR, CCT4,
FURIN, ATP6V1E2, DUOX1, SRPK1, GJB1, RBBP4, SPATA3, PSORS1C1, JUND, VIP, INSIG2, PALMD, KRABD4, GNPTG, EPHB4, CHRNA10, FAM89B, SLC38A5, SLC7A2, RANBP3L, GEMIN5, SGSH, SLC27A2, MFN2, GPATCH1,
ZSCAN25, ELP1, ISY1, CCDC183, RPL23, SPMIP8, MBOAT7, RASA1, SF3B1, PHB1, SCYL2, RBM5, FAM216B, FAM163A, EGR4, PCDHGA3, QPCT, SLC10A5, MACC1, SRPX, ZNF696, NSD3, ZNF382, CIART, NSA2,
SFTPA2, TMCC2, CAPN2, LUC7L3, TEAD2, B3GALT5, PHKG2, ZYX, TTYH1, GNAI3, ZNF100, WDR38, CENPT, RND3, SPNS3, TSLIG3A, ZNF652, TSSK2, ATL3, UTP14C, SLC39A10, P4HA3, PDIA2, SNU13, FAM229B,
KRTAP20-1, CREBZF, GPD2, KLHL27, C6orf136, TMPRSS15, USP17L10, ZNF229, UBASH3A, UGT1A1, PODNL1, SH3BP1, RHBDL1, SOD2, ABHD18, ARHGAP18, GCG, GYG1, RNMT, GEMIN7, ATF4, CPA1, ZFYVE21, TRMT9B, E2F1,
CDC42EP4, TMPRSS11F, SLC9A3, CHDH, HDAC4, ZNF552, PARVB, NELL1, RPL26L1, CPS1, GNB2, WARS1, BANF2, BUD13, CCL21, FOXN3, BPY2C, COPB1, TAPBP, DSP, C1QTNF12, PTPRR, LGALSL, PGAP2, BHMT2,
EEF1D, SLC25A13, RETN, MADD, SORT1, PPARGC1B, SOWAHB, HOXA11, SLC35F5, PHLDB1, PABPC1L, FMO4, DLL3, MIXL1, TMEM106B, ME2, NUMA1, GPRIN3, ZNF596, C9orf78, RAP2A, EQTN, SNAI1, EHD1, DNAH12,
DEFB132, PPAT, SPEF1, INTS6, MAU2, MCRIP1, BCAS3, FAXC, KRTAP5-11, PPIP5K2, BTBD2, FBN2, PNPLA4, PAXBP1, STUM, TFPI, BOLA1, OGT, C10orf105, PGD, KBTBD12, IRAK4, RUSC2, AP4B1, SOX14,
HTATIP2, TFE3, MIA3, SPPL2A, MAS1L, HINFP, LINGO3, ILDR1, ECH1, ADPRM, PYROXD2, ULK2, PSMG4, JAK2, UROS, TBL1Y, DGKG, EVC, PRMT2IP, IFRD2, NUP210, COL5A3, GORASP2, CELA2A, MTRF1L,
RRAD, KCNK4, ACTN1, 285464, SLC22A13, RPUSD3, USP54, IFNA6, CEP295NL, EXOSC5, NDUFA9, LIPA, EEA1, TIPIN, TEX44, LINGO1, TMEM129, SREBF2, DELEC1, AQP3, NDFIP1, SYT9, NEBL, FGD2, CCNE1,
BCL6, CPLX2, HTRA1, TCEA3, TADA2B, LINC02901, WBP1L, PAX7, GATD1, PTPRZ1, ZNF709, GPR157, ITGA10, CD27, B3GNT8, MANSC1, SOCS7, FAN1, WDR7, ZKSCAN7, TUBB2B, HOXB3, AQP10, PLEKHG4B, PASK,
PLXDC1, BICRAL, ACTL10, CDH1, EPHB2, CFAP91, RHOJ, P2RY4, SPATA2L, CD300LD-AS1, CS, TCF23, TGM7, POLR2D, HIP1R, CYTL1, SNX32, SPX, RPL24, TM4SF18, SH3GL3, GRB7, CLUL1, URB2, CCNP,
NFE2, UBQLN3, IGFBP7, OCSTAMP, MYL4, CYS1, AANAT, YY2, SIL1, ZNF473, TRMT2A, AP1B1, SUPT6H, LIMK2, MOB3C, OTUB1, THAP6, DHRS7C, NRSN2, PDP1, EPHA7, PCDH7, PPP4R3A, HMGB2, RPS16,
CYB5R1, YIPF7, COPS5, ANKRD36, ULK1, ATXN2, SLC25A28, KLF11, HMGCLL1, ZNF816-ZNF321P, BICDL2, RAI1, TBXAS1, UBASH3B, SREBF1, POPDC1, DAZAP1, LGI1, SLC25A29, MTHFR, VPS9D1, CPSF3, SPRYD7, GATA4, RFC3,
MAP3K6, ANAPC4, CCR2, MRPS22, COL1A1, EYS, GTF2H1, HLA-F, DLD, PRM2, IL13RA1, GRID2, ATP8B1, DDX56, PTS, HSPA9, RSPO4, MTPAP, RIN2, GABPB1, ZNF8, GNA11, KCNN3, ATG9A, ARMH3,
DIS3L, TGFB1I1, AHSG, CCDC54, CD200R1L, CD8A, KLHL34, RBM33, C19orf25, PDE8B, STX5, LMAN1L, EIF2S3, SULT2A1, KLF15, ADH5, KRT18, KRTAP19-2, SPTLC1, RPL7L1, LCE2C, PRAMEF4, PTPN20, PPP4R2, TMSB10,
CLEC18A, PRAMEF13

Cells: MOLM-13 (Acute Myeloid Leukemia Cell Line)
Setup: Drug Exposure, 7 Days, Venetoclax 1.0 μmol/L
Phenotype: response to chemicals
